Set: ICI-204448
Species: Homo sapiens
Database: Enrichr library LINCS L1000 Chem Pert Consensus Sigs
Set type: genes differentially expressed after treatment with a drug or compound
Resource: https://maayanlab.cloud/sigcom-lincs/#/Download

Up-regulated or higher (246):
CBX6, RCN2, PROM1, CRIP1, SMARCD3, PSRC1, ENPP1, E2F2, HMGN1, ELK3, KCNE4, RAB4A, RAD23B, MYB, TFPI, LAPTM4B, OARD1, CPVL, TIMM17B, AKAP7, MNAT1, U2AF1, COL1A2, METRN, COL2A1,
ID4, PDLIM3, EPHA1, MRPS28, KRT18, DKK1, HERC5, F2R, DIO2, CRYAB, PGGHG, PKM, MGP, CX3CR1, FAIM, SLC38A4, BAALC, C1S, PAN2, ESR1, SYNJ2, SELL, ATP2B4, NPDC1, MMP11,
RBX1, NOL3, HIVEP2, CCDC85B, ENOSF1, RPL35A, HIP1, OIP5, TNFRSF11B, LMO4, ID3, PDLIM2, RPL26L1, PLPP2, PLVAP, TNFAIP2, SCYL3, CAB39, FKBP10, PLPP1, PKIA, DLGAP5, RIPOR2, THAP11, RBM34,
COPS7A, ADGRA3, PCTP, RPA3, CCL19, CLEC2B, PBX1, TUG1, EFHD1, SET, NSD2, KIF14, CILP, RBM47, TRIM14, MEA1, IGFBP4, ACTA1, CRIP2, CARHSP1, ERP29, MSX1, BEX3, PPFIA4, CRK,
TAF15, CXCL12, AQP1, RNASE6, ARHGAP45, KHDRBS3, RBP1, CST4, PTPN13, MRPS16, PRMT1, ALDOA, ST3GAL6, COX16, E2F8, PATZ1, MYLK, LUM, LBH, RIDA, MX1, ANXA6, GUCY1A1, EAPP, OXLD1,
IER2, TSPAN6, NAT1, BAX, CCNA2, TXNDC9, MARCKSL1, ADGRE1, DNAJA3, FABP7, RABGAP1, SPRR3, MYO5C, CNN3, CDH11, ERBB4, NREP, ADD3, ATP6V1D, CLU, SERPINI1, SMYD2, COL1A1, IL6R, LTBP3,
CDKN2A, NPY, HSPB8, NEDD4, PITX1, ACTB, PRR7, PRRX1, ACTN1, LMNB1, IL6ST, PCSK1N, VCAN, HMGCS1, GGA1, HOMER2, IRAK1, NPY1R, TTN, TMEM204, CDC7, FAM216A, THY1, ASPM, C1RL,
CD59, FCGBP, MSL1, PODXL, POLR2F, ANTXR1, BCHE, MEX3D, NFATC1, NOSIP, LOXL1, ERG, ZBTB18, NSMF, HACD1, TMEM38B, ZBED5, BCL11B, LYPD1, CNPY3, OBSL1, DALRD3, SPARCL1, IFIT3, MRPL23,
MICALL1, EIF3D, TAF9B, ID1, PTGES, GNG11, NRN1, APOBEC3B, LOX, AK4, IFRD2, COL6A2, CLEC11A, BAG2, AP2M1, BANF1, ODAM, MYBPC2, OAZ2, ASCL1, ADAM28, KRT13, OXTR, DSG2, SORBS3,
SRC, IFIT1, CCND1, ISG15, VPS28, HAUS4, TSPAN3, MGST2, FHL1, PTN, COL6A1, GLTP, MOCS2, ALCAM, PEBP1, ASB9, ALG8, CCL2, PLAC8, LTB, CST1

Down-regulated or lower (244):
IVNS1ABP, SIDT2, MEST, CHI3L1, FKBP5, QPCT, SFN, HMOX1, RHOBTB3, CTBP2, PTGER4, GPRC5A, AZU1, OLFM4, PPP1R16B, AGAP1, MAOA, MKNK1, PALM, PHLDA2, ACSL1, STIMATE, EGR2, CDH19, GPR137B,
SEMA3C, PPARG, ST14, TMEM176B, RAB40B, S100A9, CD38, EIF1AY, GJA1, AVPI1, JAG1, ATP1A2, DST, CARMIL1, S100P, HDLBP, PELI1, CXCL1, IER5, MLLT11, FCGR2C, DOCK9, LGR4, AZGP1, UBR4,
PFKFB3, CDK6, HSPA6, IPO13, APOD, MARCO, CXCL3, SPOCK1, HLA-DQA1, ALDH1A1, GDE1, DOCK4, DMXL2, TMEM176A, OSR2, CCL4, GADD45A, ADO, TUBB2A, S100A8, CEACAM1, MYO1D, PRRG1, CSTA, TPSB2,
CDKN1C, TGFBR3, MGLL, FOXJ3, PLEKHM1, GALC, TNPO1, RPS4Y1, MTRR, WASHC4, AHR, CYP1B1, CPA3, ANPEP, SRGN, DNAJC6, SDHA, F3, TGM2, NEDD9, COG5, PPP3CA, PIP4K2A, EPHX1, MT1M,
CSNK2A2, MON2, EPB41L4B, CHN2, TFF3, ITPRID2, CCP110, ALOX5, TMX4, ANK2, PRAME, MZB1, DDIT4, JCHAIN, GOLM1, CAMP, SNED1, NAMPT, DSP, PDZD8, ARPP19, MT1E, C5AR1, FEZ1, FGFR2,
CXCL2, COLEC12, PRUNE2, SCG5, TUBB2B, AKR1C3, AKR1C2, CAV1, MAMLD1, NR4A3, MAF, CCL18, FTH1, ERLIN1, TGFBI, ELANE, DTX4, CD209, ST18, PMP22, SUPV3L1, IL17RB, BSCL2, CASP10, CFLAR,
SFTPB, RTN1, ZNF365, DIXDC1, AKR1C1, NFIL3, TENT4A, RNF19B, OSBPL10, GRIA2, RPS6KA2, PCSK1, CYFIP2, DCLK1, CCDC86, ZFP36L1, REG1A, GAREM1, CTSC, C1QB, SEC14L1, NID1, HK2, PXDC1, PAPSS2,
EMP1, ASS1, PDZD2, SLC30A1, AOC1, SLC7A1, GCLM, TMEM131, ZBTB16, LITAF, IFRD1, PDGFC, AREG, GLRX, SAT1, TACSTD2, SEL1L, RBM6, REG3A, RNASE1, KRT17, SEC24A, LGALS3, SERPINA1, MT1X,
IRS2, FKBP1B, RCBTB2, CD55, QKI, DEFA5, LPCAT1, TFF1, GPC4, MT2A, SOD2, CCL20, TPSAB1, TMEM164, PCNA, RALB, EGFL6, SLC2A1, TTC3, NRCAM, NEBL, IL1R1, PPL, DHRS9, PXN,
FXYD1, STAM, HERPUD1, GCLC, SEMA6A, GPM6B, B4GALT5, SASH1, DEGS1, CCL13, ARMCX3, FCGR2B, SAMSN1, CXCL8, ABCA8, ALAS1, SEL1L3, SYT1, SV2C
